# BRD-K85649685

Organism: Homo sapiens
Source: Harmonizome dataset LINCS L1000 CMAP Chemical Perturbation Consensus Signatures
Set type: small molecule perturbation
Association: gene-small molecule associations by differential expression of gene following small molecule perturbation
Measurement: gene expression by L1000 assay

Increased expression (201):
HK1, LYPLA2, ABL1, LASP1, CHAD, SSH1, RIPOR1, TSKU, TWNK, ABCC6, PHC2, DDX19A, NFATC1, FOSL1, DNMBP, SCAMP3, PUM3, CROCC, EPHA2, PXN, ZNF512B, CAPN2, NOL6, TRAM2, LOXL2,
GALE, SEPTIN9, RING1, STAT6, KIF3B, MSN, ARHGEF40, HDGF, RCC1L, TEX261, NMT1, ACTN4, PRAF2, AXL, MAGEA12, SLC75A1, TNIP2, ABCC2, CTDSP1, IGF2R, TTI1, FXYD5, ZBTB24, EFHD2, INTS9,
TGM2, UBAP2L, EMP3, FBXW4, COPZ1, NOP2, COL6A2, TNS3, PPM1F, FSTL4, MYH10, USB1, EGFL7, GPR3, TNS2, TNK1, PGAP3, EVA1B, FHOD1, GPN2, STATH, SORBS3, GCFC2, ITPR3, RAI14,
WDR46, LITAF, FLII, AQP3, RSAD1, CSTPP1, NFE2L3, LDLRAP1, FAM86B1, MGRN1, SMUG1, GTF3C2, LRP4, CHMP7, MED15, NAT10, COL9A3, TNPO3, UPF1, TRAF3IP2, EHD2, ERBB2, BMS1, NOP14, MCAM,
TMEM204, ARMCX2, DDX21, PDCD11, LRP1, HNRNPD, TRIOBP, TGFBRAP1, TCF7L1, ELK3, TMEM109, C11orf68, ENAH, RPL36AL, APBA3, SCRN1, AKR1D1, PPIL2, SPATA20, SLCO2A1, RTN4, ALOX15, TGOLN2, NCOR2, SPATS2L,
DPH2, HOMER2, LRP5L, CUL7, PACSIN3, ECHDC3, ZNF500, ANO2, LMNB2, TTC31, AQP6, GDPD5, OR2F1, ZNF154, HDAC9, SDC4, RHOT2, ALG3, CDC42BPA, TRIM44, PARVB, NLE1, MYO1C, GLI2, WWC3,
CSNK1E, IGFBP6, TBC1D22A, KEAP1, ABHD17A, ALDH8A1, MTCL1, PUS1, FSTL1, POLR1E, CST4, SLC35F2, LTBP4, DHX30, NEK9, MMS19, NR2F6, SCAND1, VOPP1, CISD1, CAVIN1, WWP2, KDR, GCN1, BEX3,
TLCD3A, JADE1, TEX41, VARS1, KRT35, SLC4A2, FAM114A1, CHST11, SMYD5, CACNA1G, STK39, REXO2, SPAG6, SNAPC4, PLSCR3, HHLA1, RTL8C, SMR3B, TSR3, XPO6, CRX, KRT18, CLIC1, DAP, ETV4,
KNOP1

Decreased expression (154):
NDP, RBBP5, TSLIG2, RNF139, MAT2B, STMN4, LAMP5, VPS26A, STMN2, CNOT8, ELAVL4, ACOX1, PCMT1, MYNN, GID8, IDH3A, EMC3, AK5, GMNN, TMCO1, SLC31A1, SSR1, NUP58, GOLT1B, KPNA2,
USP33, SAR1B, SSR3, RNF14, TAGLN3, SMARCD3, DCTN4, ZNF44, ZNF16, HMMR, CAMLG, CNOT6, TOX4, CDK1, SEPHS2, RWDD2A, ANKHD1, DNAJC3, SST, CASP3, RPS14P3, MUC13, LIN7B, MYCN, PIN1,
NDUFB7, RCN2, GAPVD1, CLK4, ARL8B, MAX, SLC30A5, WDR47, SUCLA2, UBE2B, RAB8B, MTMR6, ANKRD46, BUD31, CCNA1, NUSAP1, CEPT1, TMOD3, CHI3L1, SLC28A3, PDLIM3, SORT1, ASNSD1, CGRRF1, PDCD4,
LRRN3, FAM131B, PAK6, PREPL, ZNF14, ST6GALNAC5, MAB21L2, TRIM23, DSCC1, PPP6C, FUBP1, PRIM2, FAIM2, DEPTOR, RYR2, NTSR2, TMA7, RAB3A, SLC39A9, TMEM38B, USP1, CEP15, TRIM5, CRIPT, RGS7,
TIMM17A, CKAP2, RPS7, RCHY1, ATP5PO, CACNG3, HPSE, NUDT21, EHF, SCN3B, ARHGAP5, ZNF443, ZNF124, MPC1, SERPINA3, SKAP2, MKKS, SKP1, NUDT2, TTC39A, NT5C3A, NEFM, COIL, R3HCC1L, ZNF277,
RFK, CYB5R4, GGPS1, JAM2, RPL27, OXSM, CDKL3, SERPINA5, CSNK1G3, TM2D3, ZMYM5, SPON1, PLP1, ASRGL1, MFAP3, ARMC8, WASF1, HBP1, MAPT, NAPG, NPY, ZNF177, GNG3, PRPH, NDST4,
ZNF529, RIMS3, MRPL13, STX7
